Organism: Homo sapiens
Source: Enrichr library Sciplex Drug Perturbation Signatures 2025
Set type: genes differentially expressed after treatment with a drug or compound
Resource: https://jaspar.elixir.no/

Up-regulated or higher (499):
KPNA6, LRRC23, DDX42, RSKR, SEC31A, TYW1, WDHD1, PARD3B, SLC39A11, PTBP1, ARID4B, SP2, CNKSR3, DENND1A, GRK5, TMPO, SRPK2, SEL1L, ZBTB20, TMEM205, SMC6, CA12, IGFBP3, IFFO2, IARS1,
ARL15, DOCK1, HNRNPA2B1, ROCK2, RPL10A, TK1, ELOVL5, ARMH3, DLGAP3, SFT2D2, LTN1, SKAP2, XPR1, RPL27A, FAM13B, CST3, SAP30BP, USO1, IGF2BP1, MYRF, TM4SF4, USP34, TPM1, TRIOBP, FAF2,
FTH1, CCDC80, RPS11, MYLK, LIMK2, POGZ, RCAN2, CBX5, AURKA, CENPE, RBFOX2, VPS72, DSG2, WDR62, CASTOR2, H2AZ1, UBAP2, YY1, SLC1A5, RPL15, SSBP3, ATP5F1E, ICE2, SERPINA2, DNA2,
H2AX, ADGRG6, TIMELESS, S100A4, HSPD1, KLHL8, BRCC3, LGR4, AKR1C3, LIMS1, KRT19, HSPH1, RPL7, JADE3, DHDDS, SNX5, SANBR, FBXO17, SOCS6, PKM, YBX3, IPO9, SFI1, TNS3, TPM2,
MINK1, VCP, EXT1, NRIP1, TAF15, ZNF292, POLR2D, RTN4RL2, SLC38A10, PPP2R2C, ADIPOR2, NFIA, PEDS1, PLCD3, TGFBR2, MISP, PTGR1, PANK2, ZNRF2, WWC1, IGFBP4, PARP1, TXNRD1, SYNE2, GOLM2,
GPKOW, AUP1, KLF5, VPS4B, SUMF1, BTBD16, CYFIP1, TM4SF20, PRRC2C, MVP, TEAD1, RANBP9, GEN1, CLASP2, WDR75, AKT1S1, ENAH, SPAG9, TNFRSF10D, KIF14, TRIM28, RPL13A, RPL6, GPR39, AKR1B10,
HNRNPU, COASY, ZYG11B, RPL29, GTF3C2, ANKH, MBD4, ABCC1, NCKAP5, VDAC2, LDAH, FBXL7, FTO, TUBB, CCDC137, SLIT3, PHF14, ASH1L, UBR3, TNKS, MED12, RRBP1, PDE4B, FANCI, RABL6,
RNPS1, UBE2Z, PPM1G, NR3C1, SWAP70, TRAPPC6A, RFWD3, MUSK, JUP, PITPNC1, RPLP2, AGFG1, GSTP1, MAP1B, SAFB, WDFY3, SHCBP1, FERMT2, AHI1, RHOBTB1, CNIH1, MTG2, TOM1L1, SMG1, TTL,
NDUFS7, U2SURP, NRBP1, CALR, NAT8, ZC3H4, G2E3, RPL39, NAA25, AFAP1L2, PBX1, GALNT1, GOLM1, UCK2, UBB, FLNA, SBNO1, EXOC4, DNM1L, ACTG1, CCT5, ZRANB3, PHGDH, WWOX, CEP128,
RNF10, PDS5A, LSM4, LPP, EIF3G, APRT, SHKBP1, NUP160, CCDC18, MOV10, SLC3A2, ATE1, TLN1, HDAC9, CCT3, PRKD2, KPNB1, KIF4A, TGOLN2, CCND1, DAPK1, COX6A1, NGLY1, SET, MKI67,
LDHB, ACTN1, AKR1B1, HACD3, TEX9, SPPL3, TPM4, INTS1, OAZ1, MTUS1, PDCD4, KIAA0232, USP40, CLDN2, CD46, RHOF, MSH6, CENPP, STARD7, MAGT1, G3BP1, ACAP2, RPS16, DOCK7, ECI1,
RPL7A, DDX24, NUSAP1, CCT4, SMC4, CENPK, PACS1, FLII, PFDN4, ARPP19, NAA40, MPDU1, ANAPC16, KRT7, GPX2, MAVS, SMC3, CAPZB, MGST1, CKAP4, CAVIN1, PRR11, CRIM1, HSP90AB1, NECTIN3,
UIMC1, MTPN, RAB10, VAPB, DPP9, ANKRD27, TPX2, CAPNS1, NT5C3A, TUBA1B, PRKAR2A, NAA20, TPD52L1, SAP130, ASPM, HSD17B10, AGR2, TMBIM6, FOXK2, IGF1R, CD24, AP1M2, VIM, PDLIM1, GRB2,
PTP4A1, XRN2, EIF4A1, TOP2A, EMP2, PRDX1, TBC1D5, FN1, MACROD2, ULK4, DGKZ, VKORC1L1, REV3L, GPAA1, KRT18, NPM1, SNRNP70, NPTX1, NUP98, SERINC3, CARS2, HSP90AA1, ACACA, RPS2, ST3GAL3,
ADGRA3, RPS8, RABAC1, KATNIP, UBXN4, CTSC, TBC1D4, EVA1C, ZFP36L2, SLC44A1, RBL1, XPO4, SLC35F5, GRIN2D, TMEM97, BCAS1, FARP1, POTEF, KNTC1, MASTL, GAPDH, NOSIP, TUFM, NUCB1, LAMA5,
CHD3, XRCC2, TNFAIP8, ERGIC2, RPH3AL, SNRPB, CEP83, KRIT1, ENO1, SH3PXD2B, PBK, ANP32A, S100A10, HCFC1, SETX, FOXK1, PPM1B, WDFY1, ABHD12, SFXN5, RPS29, ALDH1A1, BMPR2, ANXA2, SERF2,
ACADVL, WAPL, FAF1, HJURP, DOCK5, UBL4A, BMP6, MTPAP, TMEM168, UCHL1, SLF1, RPS18, H1-3, NAP1L1, RBM41, RIPK2, MAP3K2, RPL19, CENPF, LAS1L, TMEM117, TPI1, KRT8, MBOAT7, ASAP1,
APOO, NHERF1, VPS13C, CUL1, ID1, FBLIM1, MRFAP1, PLIN4, FAT1, EIF2AK4, LMAN2, LRPAP1, UGDH, RNF121, ANKLE2, TANGO6, BRI3BP, ACTN4, RUVBL1, TCTN3, BCAP31, NEIL3, EEF1B2, PTMS, SLC67A1,
PPIL2, RPS19, XPO7, TMPRSS4, PTGES3, CC2D2A, DIS3L, GPATCH1, GPS1, NIPSNAP1, SCAPER, SHTN1, ARHGAP35, INTS4, XPO6, PSMB5, SDCCAG8, BRCA1, ATAD5, CLU, XRCC5, TUBA1C, TGFB2, MED29, POLR2E,
TAX1BP1, CYP1B1, PHB1, TRAK1, SLC2A6, SPTBN1, MRPS34, AKR1C1, ZFYVE16, MPRIP, SLC7A5, PDXK, AKR1C2, CPSF3, B4GALT5, FCHSD2, CD2AP, SRGAP2, PRC1, MRPL11, SEC23A, PLOD2, CNNM1, CNN2

Down-regulated or lower (500):
STIM1, ANK3, LRRFIP1, ARL4C, ERCC8, SACK1H, FMNL2, NINL, FAM135A, LRMDA, RUSC2, BNC2, CLIP1, MKLN1, SMAD3, DCAF10, AAGAB, TRPM7, NRP1, KLF3, MAST4, DHRS3, TCF7L2, GPCPD1, PCSK5,
HELZ, PLEKHA7, TANC2, TCF25, SMAD2, MED13L, SHLD2, PITPNA, GNAQ, SLC25A21, BIRC6, SMIM14, DBT, PTPRG, GRAMD1A, MYO1D, CCDC57, TJP1, TLK2, WSB1, PALLD, CNOT10, NTN4, ERBIN, TASOR2,
PSMD12, STYXL1, C2CD3, BCL9L, ARHGAP32, EP400, DENND4A, TNRC18, GSE1, KIF16B, MZF1, TM9SF3, IDS, LIMCH1, SLC41A2, ETFA, IRS2, YAF2, ERCC1, RPL38, KANSL1, NIPBL, SKIL, CNOT1, CHD9,
NCOR2, ATXN10, THRB, LEO1, TP63, RC3H2, S100A6, GBE1, IDE, TACC2, MACF1, LDHA, PCM1, ARHGAP24, SREBF1, CTSD, CPA6, PTK2, DENND4C, CELF1, SMG6, PLCB1, SLC20A2, PLEKHA5, LARP1B,
PTPN3, LAMB1, PTPRM, CPLX2, FLOT1, IGF2BP3, SBF2, STK24, UBR1, TBC1D8, NRCAM, CTBP2, FCGBP, SSH2, AOPEP, POLR2A, EFNA5, SINHCAF, NVL, PARD3, LPGAT1, DNMBP, RIN3, MAGI2, NRF1,
SMAD5, CNTNAP3B, HIF1A, SEMA4B, GDF15, MTMR4, LUC7L, FAM107B, SUZ12, CEACAM6, SEPTIN6, SIN3A, PATJ, VPS13B, TLN2, GPRC5A, STRN3, TRA2A, LTB4R, AFF1, COL4A5, YWHAE, ARF4, OSBPL10, MYADM,
NRSN2, RHPN2, CPPED1, SNTB2, GOLPH3L, BTRC, CLINT1, AARS1, PAN3, GNAI1, NRG1, ABTB3, RHOC, CDK19, SMURF2, KLF12, ANTXR1, CD9, TAOK3, C5, RBMS1, MLPH, PHKB, TRIO, TPD52,
IP6K2, GIGYF2, CCNT1, SUPT6H, ABCC4, PPP1R12A, EZR, PTBP3, NRAS, ITGB5, RBM47, RBM15, NBAS, PIP5K1A, PPP4R1, ATXN2, ZNF652, SLC12A2, HOMER1, STX8, API5, TNRC6B, NKAIN3, ERGIC1, DOCK4,
BMERB1, ERRFI1, CD109, CRY1, GFPT1, SYNJ2, MTHFD1L, NCOR1, TNFRSF10B, SETD5, CACNA2D1, KANK1, KMT2E, PSMB7, VMP1, PEAK1, UTP6, MRTFB, GCNT2, SLTM, WWP1, GOLGA4, CLTC, TATDN1, EPS8,
LTAP1, STXBP5, RNASE3, PDE4D, LRP1B, ITFG1, ALDH3A1, RAI14, ITGB1, PCYOX1, CHST11, LUC7L3, PM20D1, MYCBP2, QRICH1, BCAS3, SLC38A9, ABL2, AKAP9, CP, SIPA1L3, PRKCA, CLNS1A, TANK, GLE1,
PRKCSH, CSDE1, UBE2E2, EVI5, GPHN, ABTB2, EPB41L4A, DNM1, KIFC3, RSPRY1, LARGE1, ATP1B3, SEC13, EEF2, NSMCE2, CSGALNACT1, FGFR1, FOSL1, ASPH, RPLP0, CCDC12, PHLPP1, DNMT3A, SND1, TNRC6A,
GGNBP2, DNAH14, TMEM131, KMT5B, SQSTM1, ETNK1, NUCKS1, KDM1A, LNX1, PDE8A, PPFIA1, GABRB3, MARK3, EPB41L5, DTNB, ATXN3, UBASH3B, FRYL, CSNK1A1, NR1D2, GATAD2B, RAP1B, AKAP13, CDC42SE2, TMEM245,
HMG20A, FOXN2, MAGI3, CCDC91, KDM5B, CSNK2A2, PFN1, TPR, RBM39, CSTPP1, MORF4L1, RAB2A, NEDD4, RHOQ, GSPT1, ACIN1, VPS53, RICTOR, SIRT2, ARFGEF1, ATG7, MBD5, CLIC4, CCDC138, SRFBP1,
DCBLD2, GNB1, MAP3K14, ZFYVE9, EAPP, PRPF3, UBE2H, PHACTR4, EIF4B, FBXW8, TAOK1, NHS, ZEB1, LITAF, WASHC4, THSD4, TFPI, GCLC, ECHDC2, ZMYM2, SLC35F3, CLIP4, BMPR1B, ATP1B1, LARS1,
GNPDA1, KIF13B, MIA2, TP53, KRT81, MTCL2, TRAK2, ALS2, CPLANE1, ARHGEF3, BCL2L1, BABAM2, RACK1, GSR, SLC35D2, USP8, MTA3, PIGB, TAGLN2, TENT2, PKP4, KIAA0319, ITGA3, KYNU, STX1A,
ERC1, R3HDM1, EIF2AK2, SLCO3A1, CDC42EP4, BLTP1, RANBP17, PCED1B, ESYT2, NCOA3, ANKRD30A, TOGARAM1, SMARCC1, COMMD10, KIF13A, PPIB, PMEPA1, PDE10A, MICU2, SLC38A1, NFATC2IP, FCHO2, CYP24A1, CD151, MAPK6,
NOTCH3, MYO9A, SPACA6, ANKRD11, PLCXD3, DAD1, OSGIN2, EHBP1, UNK, NPEPPS, RAB11FIP3, RAPH1, EML4, ARHGAP12, DPY19L1, EPB41L1, TOM1L2, CLIP2, FASTKD1, RTN3, PTEN, MSI2, BICC1, AKAP12, ALDH2,
SLC4A7, DENND5B, CADM2, ANKRD44, AFG2A, VPS54, FGD6, RSPO3, MED15, N4BP2L2, SLC38A2, RB1CC1, FSTL4, MAP3K20, UQCC1, SH3D19, PRPF8, SNAP25, RBM6, ADAM10, MBTD1, SH3PXD2A, PKN2, FRS2, PLEKHH2,
TMTC2, SMOX, PRPF40B, ANKIB1, LRP12, PTPRJ, SH3RF1, CACNA1D, SSR1, PER2, NCEH1, RPS14, DSCAM, CCDC14, NBEA, ADAR, DIP2B, PTPN12, RAP1GAP2, PLEC, TBC1D14, SSH1, SIDT1, VCL, FBXO28,
PIBF1, UNC13B, FUS, PHC3, TBCK, SLC22A3, KDM5A, LRP10, ALDH3A2, SEC11A, SVIL, SUCLG2, INPP4B, ABCC3, SYTL2, JMJD1C, CUX1, COMMD1, RBBP4, ZNRF3, CADM1, FNDC3B, PLD5, ROBO1, PPP6R2

Gene set: A549 LUMINESPIB 10NM 24H
